Gene set: Ibrutinib Yap1 Reverses Brafi GSE145990 5
Species: Homo sapiens
Database: Enrichr library RNAseq Automatic GEO Signatures Human
Study: GSE145990
Set type: genes differentially expressed between conditions of a GEO RNA-seq study

Up-regulated or higher (249):
ABCA1, ABLIM1, AC096949.1, ACKR3, ADAM12, ADAMTS14, AEBP1, AFAP1L2, AL589743.1, ALCAM, ALPP, AMZ1, ANKRD13A, ANKRD13B, ANXA2, ARHGAP17, ARHGAP23, ARHGAP29, ARHGAP5, ARHGEF17, ARID5B, ARRDC4, ATF3, ATP2B4, ATXN1,
B4GALT5, BACH2, BCR, BLMH, BMS1P22, BOC, C4B, CAMKK1, CASQ1, CAV1, CAVIN1, CCBE1, CCDC80, CCDC85C, CD24, CDC42EP1, CERT1, CFL2, CITED2, CLIC4, CNN1, COL1A1, COL4A1, COL5A2, COLGALT2,
CPA4, CPN2, CREB3L1, CRISPLD2, CSDC2, CSPG4, CXADRP2, CXXC5, CYLD, CYTH3, DAAM1, DAB2, DACT1, DAGLA, DAPK1, DIO2, DLG1, DNAJB2, DOP1B, DSP, DUSP16, DUSP8, DUXAP9, DYSF, EDN2,
EGR1, EGR3, EHD2, ELAVL2, ELF4, ENAH, ERC1, ETS2, FADS3, FAT4, FERMT2, FGFR1, FGFR2, FHDC1, FLNA, FLNB, FLNC, FLT4, FOXB1, FRMPD3, FSTL1, GALNT7, GASK1B, GLCCI1, GLIPR1,
GPC1, GPR176, HDAC9, HSPB1, HTT, ICOSLG, IL6R, ITPKC, ITSN1, JARID2, KCTD12, KIF3C, KIRREL1, KRT5, LACTB, LIMA1, LIMD1, LMCD1, LPCAT1, LRIG1, LRRC15, LRRC17, LRRC8D, LUZP1, MAP1A,
MAP1B, MAP3K14, MAP3K7CL, MATN2, MBNL2, MEX3B, MICALL1, MLXIP, MMP24, MRAS, MRTFA, MSC, MTSS2, MYH9, MYL9, NDST1, NEK6, NFASC, NHSL3, NKAIN1P1, NME1-NME2, NOTCH2, NPPB, NPY4R2, NR4A1,
NREP, NRP2, OCLN, OLFML3, OXTR, PALLD, PANX1, PCSK7, PDE1C, PDGFA, PDLIM1, PEA15, PHLDB1, PIEZO1, PKDCC, PLXNA2, PLXNA3, POSTN, PRICKLE1, PRICKLE2, PRKCA, PRR5, PRSS23, PTCH1, PTGER2,
PTGFRN, PTPRJ, QKI, RAB7B, RAB8B, RASEF, RELB, RFLNB, RHOBTB3, RMND5A, RNF19A, ROR2, ROS1, RP1-152L7.5, RP11-438J1.1, RP5-1187M17.10, RRAS2, RTL6, RYBP, SACS, SCD5, SCN9A, SEMA3C, SEMA3E, SH3BP5L,
SLC20A2, SLC36A1, SLC7A5, SLIT3, SNN, SNX33, SOCS1, SPTAN1, SPTLC2, SSUH2, ST7, STAC, STARD5, STEAP3, STX3, SYNC, SYT12, TAGLN, TBC1D23, TBKBP1, TENM2, TENM3, TET3, TLE4, TLL1,
TLN2, TMEM131L, TNC, TNFRSF19, TNFRSF9, TNIK, TPM1, TPST2, TRIO, TRPC4, TXNRD1, UBN1, UGCG, UNC13D, VGLL3, VIT, WFS1, WNT5A, ZEB2, ZMIZ1, ZNF395, ZNF503, ZNF608, ZRANB1

Down-regulated or lower (250):
ANPEP, HOXB2, ITPKA, VDR, FBXL17, LIFR, MOCOS, HMGA2, SLC9A7, DNER, CAMK2N1, SAT1, MYH16, PLAUR, DUSP6, ECM1, COL16A1, STX1A, SLC14A1, SH3TC2, PRNP, MAP3K5, PLOD3, ATL3, S100A16,
KLF6, NT5E, TMEM200A, CD82, CDCP1, SYP, MYZAP, EHD1, DGKG, PRSS12, PRKCE, UBALD2, FRMD8, CASP4, IER3, KRT81, LRP8, VIPR1, LY6K, SH2B3, NKX3-1, TSPAN4, NFE2L3, SFRP1, TPBG,
MCFD2, MDGA1, RAET1E, ST3GAL5, DPM3, ALDH1A3, LRATD2, COL13A1, SEC61G, GAS6, ISG20, ABCG2, PMAIP1, MPP4, PTX3, ITGB5, AFAP1L1, KLF4, SMAGP, PHF10, MT2A, HOXB4, SMIM29, LTBP2, C11orf68,
RHOBTB2, ABLIM3, SDC1, COL4A6, MYEOV, ANTXR1, SCG2, CCDC15, SYNE3, MEAK7, ITPRID2, TGM2, SSH1, PHLDA1, RRM2, SLC25A40, PMEPA1, HTRA1, SPRY4, KIAA1755, TMEM158, TACC2, KRT18, DUSP4, NEMP1,
ZNF792, SVIP, GSTO1, TRIM55, XXBAC-BPG246D15.9, RP11-977G19.10, TFAP2C, SLC16A6, RFTN1, FAM20C, RCCD1, SPRED3, LAPTM5, MDP1, DAP, HYI, STC1, VMP1, HMGA1, EML2, FAM9A, TIPARP, WDFY2, ACOX2, FAM86DP,
CHST2, PHC2, DRC10, PRND, GPR3, SLC26A6, IER2, PID1, ETV4, PAQR4, CARD19, RNASEH2A, ZNF185, XDH, HTR7, SPTSSA, NEDD4L, SPRY2, GALE, CYGB, ASPH, CD68, CAMK2G, KCNN4, WWTR1,
CDK2, SLC20A1, DMBT1, ETV1, SH3KBP1, NEMP2, ETV5, PLAU, PRSS22, ID1, TRPV2, NNMT, TSC22D1, TFPI2, ANXA10, EHBP1L1, MFAP2, RUNX2, ADRB2, FAM167A, FOXF1, HHAT, HPCAL1, NIBAN2, TBX3,
UBASH3B, FHOD3, SACK1A, MLPH, ABTB2, IL11, NOG, ASB1, AMIGO2, C10orf55, GINS4, PODXL, MT1X, SNAP25, IL24, NBPF15, BCAR3, DCBLD2, SERINC2, RNF215, ELOVL1, NQO1, GPAT3, PTPN12, KIFC3,
ADTRP, WNK4, PABPC1L2A, CKLF, LIF, SLC26A2, NPAS2, SEMA3A, TSPAN14, AKAP12, GULP1, SLC71A2, PLPP2, SMOX, BAIAP2L1, STMN3, FZD1, VEGFA, FXYD5, RHEBL1, PHLDA2, COX17, MARCHF2, THSD4, S100A13,
IRF2BPL, NTM, RASA3, GPRC5A, PDE4D, VGF, GNG11, MBP, ITGA6, STAMBPL1, ATOX1, CYP1A1, AC012512.1, ITGA2, CD200, CD22, TPST1, EIF5A2, SMIM11, IL4R, EMP1, SOCS6, ZDHHC14, ACP7, APLN
